Gene set: EC-18-TF61_0.01uM
Species: Homo sapiens
Database: Harmonizome dataset NIBR DRUG-seq U2OS MoA Box Gene Expression Profiles
Description: Dose=0.01uM, PF-429242, Site-1 Protease (S1P) Inhibitors targeting MBTPS1 (Novartis, 23661637)
Link: https://pubchem.ncbi.nlm.nih.gov/compound/23661637
Set type: drug perturbation
Association: gene-drug perturbation associations by differential expression of gene following drug perturbation
Measurement: gene expression by RNA-seq

Increased expression (1):
PXDNL
